# Regulating Extrinsic Molecule Shh GSE138878 1

Organism: Mus musculus
Source: Enrichr library RNAseq Automatic GEO Signatures Mouse
Set type: genes differentially expressed between conditions of a GEO RNA-seq study

Up-regulated or higher (250):
9430015G10Rik, Acrbp, Adgrv1, Akna, Aldoc, Amotl2, Ankrd27, Arhgap11a, Arhgap4, Arhgef2, Arhgef40, Arid3b, Arvcf, Aspm, Atp5me, Atp6-ps, Banp, Btg2, Bub1, Bub1b, C2cd3, Calcoco1, Cand2, Casq1, Ccdc167,
Ccdc61, Ccnb1, Ccnd2, Cd1d1, Cdc20, Cdca7, Cdca7l, Cdca8, Cdk4, Celsr1, Cenpa, Cenpe, Cenpf, Cep250, Chd7, Ciz1, Ckap2l, Clasp1, Cntrob, Coq8b, Ctbp2, Ctc1, Daam2, Dbi, Ddr1,
Dlgap5, Dll1, Dlx1, Dlx2, Dlx5, Dnaaf9, Draxin, Dynlt1b, Dynlt1c, Edar, Efhd2, Eme1, Espl1, Exd2, Ezr, Fgd3, Foxm1, Foxo4, Fus, Gli2, Gm12338, Gm12960, Gm13092, Gm13237, Gm14494,
Gm15725, Gm16199, Gm26566, Gm28437, Gm28438, Gm28661, Gm4149, Gm45062, Gm5641, Gm5898, Gm6311, Gm6969, Gm7332, Gm7336, Gm8186, Gm8325, Gm8399, Gm9762, Gm9830, GM9864, Gm9996, Gpc2, Gpr17, Gramd1a, Grid2ip,
Gsx2, Gtf3c1, Gtpbp2, Gucy1b2, H2az2, Hba-a2, Hdac1, Hirip3, Hmgn2-ps, Hnrnpa1, Hspa2, Htr3a, Idh2, Igf2bp1, Igsf11, Igsf9, Incenp, Ing4, Inppl1, Irf3, Irs1, Jun, Kif18b, Kif22, Kif2c,
Kifc1, Klc4, Kmt5c, Lima1, Lix1l, Lrp1, Lrp4, Lrrc45, Mcm3, Mdc1, Mfng, Mindy1, Mki67, Mrip-ps, mt-Atp8, Myo10, Myt1, Narf, Ncapd2, Ndufa3, Nes, Nfya, Nhsl1, Nkain4, Nmral1,
Notch1, Npm1, Nr1h2, Numa1, Nup188, Parp1, Pax6, Pde4dip, Pdia4, Phactr4, Pif1, Pimreg, Pla2g6, Plekhg2, Plk1, Plppr3, Plxna3, Plxnb1, Plxnb2, Podxl, Pola2, Pold1, Pomt1, Ppil2, Ppp1r18,
Prc1, Prmt2, Proser3, Ptx3, Racgap1, Rapgef3, Rgl2, Rgs3, Rnasel, Rnf122, Rpl10-ps3, Rpl10a, Rpl13, Rpl26, Rpl27-ps3, Rpl28, Rpl32, Rpl34, Rpl36a, Rpl37, Rpl37rt, Rpl41, Rps12, Rps13-ps1, Rps15,
Rps17, Rps18, Rps23, Rps28, Rps29, Rps6, Rps7, Safb2, Sall1, Sall3, Sec61g, Sel1l3, Sem1, Sfrp5, Smoc1, Sp8, Spag5, St18, St6gal1, Stat2, Stk36, Stx16, Syne2, Tead2, Tmco6,
Tmed2b, Tmem107, Tomm7, Top2a, Tpt1, Tpx2, Tra2a, Triobp, Troap, Uba52rt, Ube2c, Uhrf1, Vim, Xrcc1, Ypel4, Zbed6, Zbtb12, Zbtb40, Zfhx2, Zfp113, Zfp219, Zfp663, Zfp775, Zhx2, Zscan2

Down-regulated or lower (250):
Usp14 Nexn 3110021N24RIK Hps3 Ssx2ip Lmo3 Gng4 Actr3-ps Arhgap26 RP23-179K7.3 Yaf2 Pde7b Rasgrp1 Tusc1 Dock9 Lypd1 Ubxn8 Acsl1 Sub1 Dgat2 Tubb2a Sertad4 Jazf1 Zfp503 Serp1
Atad1 Mmd Cul3 mt-Co3 Usp12 Rras2 Elapor2 Tomm70a Drd2 Adcy2 Cfl2 Gda Cdc42 B4galt6 Plxnd1 Cntn1 Mrs2 Adra2a Adora1 Tpm3 Atp1b1 Ano3 Ppp3ca Adamts2 Gnb4
Nap1l5 Acvr2a Arl4a Ipcef1 Vma21 Agpat5 Gabra5 Cadm2 Col25a1 mt-Nd2 Azin1 Dpp10 Paqr9 Uba52 Arxes1 Hecw2 Yrdc Trank1 ADSS Gm14756 Ugt2b35 Arl5a Sulf2 Reep5 Ankrd63
Eloc GM11518 Stx3 Rps27rt Syt6 Slc4a7 Nrip1 Timp2 Gm12918 Tomm20 Lypd6b Ecel1 Neto2 Spryd7 Hprt1 Abhd17c Rasgef1c Vsnl1 Ube2d2a Grid2 Cdkl2 Trpc5 Calm1 Camk4 Htr1b
Ube2d3 Fbxo33 mt-Nd3 Kcnip1 Mef2a P2ry1 Rpl36a-ps2 Smap1 mt-Nd5 Ubr3 Rab12 Ugcg Prss56 Gabrb3 9330132A10Rik Rps13-ps2 Habp4 Krt12 Eif5 Ap1s2 Ppp2ca GM43796 Mef2c Basp1 Rnf11
Lgi2 Six3 Pkia Rgs4 Fam177a Lrif1 Rnf139 mt-Nd6 Ryr2 Pafah1b1 Prr7 Usp16 Ptp4a1 Ajap1 Vstm2l Rps2-ps10 Slc35f3 Vmn2r15 Gng7 Ube2q2 Purb Adrb1 Gm10123 Cracdl Slc24a2
Ebf1 Cacybp Ostm1 Cyrib Ppp1r14c Rpl5 Cpeb4 Vdac3 Bcl11b Myo5b Unc80 Ptprh Kcnab1 Tmem163 mt-Co2 Rpl10a-ps1 Dbpht2 Rpl10-ps1 Nefl Chrm3 Calm2 Rxfp1 Rps6-ps4 Me1 Rab6a
Amy1 Rapgef4 Fbxl17 Nxph1 Zfand5 Zfp26 Glra2 Gnai1 Itfg1 Nyap2 Lin28b Pou6f2 Kctd8 Tmed7 Scn1b Adam23 Bzw1 Tmem65 B3glct Ppp1r1b Hdgfl3 Mtpn Camk2n1 Maf mt-Nd1
Il17d Tmem158 Cnih1 Rph3a Galnt14 Ptprm Diras2 Pcp4l1 Sh3glb1 Serinc1 Pcsk1n Neto1 Gm26571 Ube2v2 Adcy1 Slc4a10 Gpr88 Tfrc Asns Chst2 Rps3a3 Slc30a1 Slc30a4 Psma3 Pex5l
mt-Atp6 Cplx3 Vstm2a Ppp3r1 Cmpk1 Crabp1 Tgfa Fyttd1 Scoc Amn Rps12-ps3 Prkce Rbms3 Gm6863 Eny2 Lrrc8b Ppp1r13b Ube2j1 Ogfrl1 Ngef Gprin3 Mob1b Pcnp Tac1 Ppp3cb

Study: GSE138878
